Set: Belzutifan_SNU-1
Species: Homo sapiens
Database: Harmonizome dataset Tahoe Therapeutics Tahoe 100M Perturbation Atlas
Description: Belzutifan perturbation in SNU-1 cell line (Tahoe Therapeutics)
Set type: drug perturbation
Association: gene-drug perturbation associations by differential expression of gene following drug perturbation
Measurement: gene expression by RNA-seq

Increased expression (100):
- GAPDH (glyceraldehyde-3-phosphate dehydrogenase)
- PDE4D (phosphodiesterase 4D)
- HSP90AA1 (heat shock protein 90 alpha family class A member 1)
- RPL37A (ribosomal protein L37a)
- PKM (pyruvate kinase M1/2)
- RPS8 (ribosomal protein S8)
- RPS3 (ribosomal protein S3)
- RPL31 (ribosomal protein L31)
- RPS6 (ribosomal protein S6)
- RPL12 (ribosomal protein L12)
- RACK1 (receptor for activated C kinase 1)
- PDGFC (platelet derived growth factor C)
- RPS12 (ribosomal protein S12)
- ZNF608 (zinc finger protein 608)
- RPL13A (ribosomal protein L13a)
- ITGB1 (integrin subunit beta 1)
- RPS2 (ribosomal protein S2)
- RPL9 (ribosomal protein L9)
- RPS19 (ribosomal protein S19)
- ANXA1 (annexin A1)
- ALDH1A2 (aldehyde dehydrogenase 1 family member A2)
- RPL36 (ribosomal protein L36)
- EEF2 (eukaryotic translation elongation factor 2)
- RPL11 (ribosomal protein L11)
- RAB27B (RAB27B, member RAS oncogene family)
- SQSTM1 (sequestosome 1)
- RPS27A (ribosomal protein S27a)
- RPLP0 (ribosomal protein lateral stalk subunit P0)
- SERPINB1 (serpin family B member 1)
- TPT1 (tumor protein, translationally-controlled 1)
- RPS23 (ribosomal protein S23)
- ACTG1 (actin gamma 1)
- RPL35A (ribosomal protein L35a)
- RPL4 (ribosomal protein L4)
- USP47 (ubiquitin specific peptidase 47)
- RPLP1 (ribosomal protein lateral stalk subunit P1)
- RPL3 (ribosomal protein L3)
- RPS29 (ribosomal protein S29)
- RPS17 (ribosomal protein S17)
- S100A10 (S100 calcium binding protein A10)
- CD55 (CD55 molecule (Cromer blood group))
- RPL26 (ribosomal protein L26)
- RPL19 (ribosomal protein L19)
- RPS11 (ribosomal protein S11)
- DSCAM (DS cell adhesion molecule)
- B2M (beta-2-microglobulin)
- LDHA (lactate dehydrogenase A)
- UHMK1 (U2AF homology motif kinase 1)
- EIF1 (eukaryotic translation initiation factor 1)
- RPL34 (ribosomal protein L34)
- MACROD2 (mono-ADP ribosylhydrolase 2)
- RPL18 (ribosomal protein L18)
- NARS2 (asparaginyl-tRNA synthetase 2, mitochondrial)
- S100A11 (S100 calcium binding protein A11)
- RPL5 (ribosomal protein L5)
- RPS14 (ribosomal protein S14)
- NAMPT (nicotinamide phosphoribosyltransferase)
- TAX1BP1 (Tax1 binding protein 1)
- HSPA5 (heat shock protein family A (Hsp70) member 5)
- RPL27 (ribosomal protein L27)
- RPS13 (ribosomal protein S13)
- RPL23 (ribosomal protein L23)
- PDCD6IP (programmed cell death 6 interacting protein)
- ANKFN1 (ankyrin repeat and fibronectin type III domain containing 1)
- RTN4 (reticulon 4)
- LRRC7 (leucine rich repeat containing 7)
- NAP1L1 (nucleosome assembly protein 1 like 1)
- ARHGAP25 (Rho GTPase activating protein 25)
- NFKB1 (nuclear factor kappa B subunit 1)
- GARS1 (glycyl-tRNA synthetase 1)
- SSBP2 (single stranded DNA binding protein 2)
- SEC24B (SEC24 homolog B, COPII component)
- ANK2 (ankyrin 2)
- RPS25 (ribosomal protein S25)
- SHC1 (SHC adaptor protein 1)
- RPS15 (ribosomal protein S15)
- RPS27 (ribosomal protein S27)
- FAM120B (family with sequence similarity 120 member B)
- ID3 (inhibitor of DNA binding 3)
- PPFIBP1 (PPFIB scaffold protein 1)
- BBS9 (Bardet-Biedl syndrome 9)
- KPNA6 (karyopherin subunit alpha 6)
- ATF4 (activating transcription factor 4)
- RPLP2 (ribosomal protein lateral stalk subunit P2)
- PCMTD1 (protein-L-isoaspartate (D-aspartate) O-methyltransferase domain containing 1)
- RPL7 (ribosomal protein L7)
- LDHB (lactate dehydrogenase B)
- RPS5 (ribosomal protein S5)
- EZR (ezrin)
- FBXL17 (F-box and leucine rich repeat protein 17)
- HSP90AB1 (heat shock protein 90 alpha family class B member 1)
- TMEM41B (transmembrane protein 41B)
- RPL8 (ribosomal protein L8)
- RARS1 (arginyl-tRNA synthetase 1)
- NCEH1 (neutral cholesterol ester hydrolase 1)
- TACC2 (transforming acidic coiled-coil containing protein 2)
- ZNF655 (zinc finger protein 655)
- ITPR2 (inositol 1,4,5-trisphosphate receptor type 2)
- COX16 (cytochrome c oxidase assembly factor COX16)
- FAM13A (family with sequence similarity 13 member A)

Decreased expression (100):
RBMS3, PTMA, PDE4B, B3GALT1, BMP10, MKI67, FOXP1, TOP2A, CPED1, VCL, NBEA, CENPF, DLG1, NAV2, DIAPH3, MTHFD1L, ENOX1, TJP1, CACNB4, SMC4, LPP, TTC28, CALM2, DPYD, GLI3,
EFNA5, AHNAK, CUX1, INPP4B, PARD3, CAMKMT, AGAP1, NUCKS1, HJURP, SOX6, TMSB4X, NFIA, TPX2, IMMP2L, ARL6IP1, SYNE2, ASPM, TNFRSF11B, SBF2, ADAM10, FNDC3B, SDK1, EPS8, SLC1A3, ECT2,
SEPTIN11, EVI5, WSB1, SCLT1, ANLN, TXNRD1, HSP90B1, GLI2, RFC3, PRELID2, CENPE, HNRNPA2B1, DENND1A, CD47, STAT1, CKAP5, CAMTA1, ZEB1, CYB5B, ANKRD11, CAMK1D, BIRC6, BMP2K, PSIP1, EBNA1BP2,
TUBB, RRM2, GCLM, KIF5B, PLCE1, PDE7B, LCORL, SEMA3A, TEAD1, TCF7L2, KHDRBS1, MBNL1, MYO5A, RBPJ, NEBL, RRBP1, AFG2A, AP3B1, P4HA1, SMYD3, HP1BP3, KPNB1, ATAD2, HNRNPU, FAF1
